Organism: Homo sapiens
Source: Harmonizome dataset Tahoe Therapeutics Tahoe 100M Perturbation Atlas
Set type: drug perturbation
Association: gene-drug perturbation associations by differential expression of gene following drug perturbation
Measurement: gene expression by RNA-seq

Increased expression (100):
- COL6A3 (collagen type VI alpha 3 chain)
- MYH9 (myosin heavy chain 9)
- TRIO (trio Rho guanine nucleotide exchange factor)
- HSPA5 (heat shock protein family A (Hsp70) member 5)
- PLEC (plectin)
- NDRG1 (N-myc downstream regulated 1)
- SPOCK1 (SPARC (osteonectin), cwcv and kazal like domains proteoglycan 1)
- AHNAK (AHNAK nucleoprotein)
- HSP90B1 (heat shock protein 90 beta family member 1)
- KCNMA1 (potassium calcium-activated channel subfamily M alpha 1)
- ANKRD11 (ankyrin repeat domain 11)
- COL1A1 (collagen type I alpha 1 chain)
- CDH13 (cadherin 13)
- PLOD2 (procollagen-lysine,2-oxoglutarate 5-dioxygenase 2)
- HIVEP2 (HIVEP zinc finger 2)
- FNDC3B (fibronectin type III domain containing 3B)
- EXT1 (exostosin glycosyltransferase 1)
- CALR (calreticulin)
- COL6A2 (collagen type VI alpha 2 chain)
- FMNL2 (formin like 2)
- SPTBN1 (spectrin beta, non-erythrocytic 1)
- TPT1 (tumor protein, translationally-controlled 1)
- CAMTA1 (calmodulin binding transcription activator 1)
- HIPK2 (homeodomain interacting protein kinase 2)
- CADM1 (cell adhesion molecule 1)
- TMSB10 (thymosin beta 10)
- SOD2 (superoxide dismutase 2)
- PPP1R15A (protein phosphatase 1 regulatory subunit 15A)
- SPAG9 (sperm associated antigen 9)
- APP (amyloid beta precursor protein)
- DST (dystonin)
- MACF1 (microtubule actin crosslinking factor 1)
- TMEM158 (transmembrane protein 158)
- UBR5 (ubiquitin protein ligase E3 component n-recognin 5)
- NAV2 (neuron navigator 2)
- PDE10A (phosphodiesterase 10A)
- LPP (LIM domain containing preferred translocation partner in lipoma)
- CCNY (cyclin Y)
- SQSTM1 (sequestosome 1)
- SP100 (SP100 nuclear body protein)
- KDM4B (lysine demethylase 4B)
- ASPH (aspartate beta-hydroxylase)
- HYOU1 (hypoxia up-regulated 1)
- RRBP1 (ribosome binding protein 1)
- ACTG1 (actin gamma 1)
- JARID2 (jumonji and AT-rich interaction domain containing 2)
- PABPC1 (poly(A) binding protein cytoplasmic 1)
- ASAP1 (ArfGAP with SH3 domain, ankyrin repeat and PH domain 1)
- FGFR1 (fibroblast growth factor receptor 1)
- DYRK1A (dual specificity tyrosine phosphorylation regulated kinase 1A)
- HLA-B (major histocompatibility complex, class I, B)
- CTNNA1 (catenin alpha 1)
- IER3 (immediate early response 3)
- HNRNPU (heterogeneous nuclear ribonucleoprotein U)
- TMED9 (transmembrane p24 trafficking protein 9)
- CAVIN1 (caveolae associated protein 1)
- FLNA (filamin A)
- LHFPL2 (LHFPL tetraspan subfamily member 2)
- SDC2 (syndecan 2)
- HSPA8 (heat shock protein family A (Hsp70) member 8)
- PTK2 (protein tyrosine kinase 2)
- ST3GAL1 (ST3 beta-galactoside alpha-2,3-sialyltransferase 1)
- COL7A1 (collagen type VII alpha 1 chain)
- CTBP2 (C-terminal binding protein 2)
- LAMC1 (laminin subunit gamma 1)
- ZFAND3 (zinc finger AN1-type containing 3)
- GFPT1 (glutamine--fructose-6-phosphate transaminase 1)
- RAD21 (RAD21 cohesin complex component)
- UBR4 (ubiquitin protein ligase E3 component n-recognin 4)
- TNIP1 (TNFAIP3 interacting protein 1)
- WSB1 (WD repeat and SOCS box containing 1)
- NEDD4L (NEDD4 like E3 ubiquitin protein ligase)
- NPM1 (nucleophosmin 1)
- RPL3 (ribosomal protein L3)
- IQGAP1 (IQ motif containing GTPase activating protein 1)
- TMSB4X (thymosin beta 4 X-linked)
- SHB (SH2 domain containing adaptor protein B)
- OGA (O-GlcNAcase)
- TGFBI (transforming growth factor beta induced)
- HNRNPH1 (heterogeneous nuclear ribonucleoprotein H1)
- MAP4K4 (mitogen-activated protein kinase kinase kinase kinase 4)
- SFTPA2 (surfactant protein A2)
- LOXL2 (lysyl oxidase like 2)
- COL6A1 (collagen type VI alpha 1 chain)
- PTMA (prothymosin alpha)
- IGF2BP2 (insulin like growth factor 2 mRNA binding protein 2)
- DENND5A (DENN domain containing 5A)
- PTPRG (protein tyrosine phosphatase receptor type G)
- HOOK2 (hook microtubule tethering protein 2)
- HDLBP (high density lipoprotein binding protein)
- XRN2 (5'-3' exoribonuclease 2)
- RBM39 (RNA binding motif protein 39)
- NAP1L1 (nucleosome assembly protein 1 like 1)
- GOLGA3 (golgin A3)
- EEF2 (eukaryotic translation elongation factor 2)
- RERE (arginine-glutamic acid dipeptide repeats)
- QKI (QKI, KH domain containing RNA binding)
- MTDH (metadherin)
- MAP4 (microtubule associated protein 4)
- PDIA5 (protein disulfide isomerase family A member 5)

Decreased expression (100):
- IGFBP3 (insulin like growth factor binding protein 3)
- MT2A (metallothionein 2A)
- FN1 (fibronectin 1)
- SERPINE1 (serpin family E member 1)
- CXCL8 (C-X-C motif chemokine ligand 8)
- SPARC (secreted protein acidic and cysteine rich)
- PSD3 (pleckstrin and Sec7 domain containing 3)
- VCAN (versican)
- TPM4 (tropomyosin 4)
- GAPDH (glyceraldehyde-3-phosphate dehydrogenase)
- FTH1 (ferritin heavy chain 1)
- DPYD (dihydropyrimidine dehydrogenase)
- SEMA5A (semaphorin 5A)
- COL1A2 (collagen type I alpha 2 chain)
- NKAIN3 (sodium/potassium transporting ATPase interacting 3)
- ZBTB20 (zinc finger and BTB domain containing 20)
- F3 (coagulation factor III, tissue factor)
- EGR1 (early growth response 1)
- IL6 (interleukin 6)
- NRP1 (neuropilin 1)
- TIMP3 (TIMP metallopeptidase inhibitor 3)
- EDIL3 (EGF like and discoidin domains 3)
- POSTN (periostin)
- PAPPA (pappalysin 1)
- CYB5R3 (cytochrome b5 reductase 3)
- AXL (AXL receptor tyrosine kinase)
- FOSL1 (FOS like 1, AP-1 transcription factor subunit)
- TAPBP (TAP binding protein)
- ARRDC3 (arrestin domain containing 3)
- DPYSL3 (dihydropyrimidinase like 3)
- MRPS6 (mitochondrial ribosomal protein S6)
- P4HB (prolyl 4-hydroxylase subunit beta)
- CSF1 (colony stimulating factor 1)
- SBF2 (SET binding factor 2)
- MT1X (metallothionein 1X)
- PHLDA1 (pleckstrin homology like domain family A member 1)
- TIMP1 (TIMP metallopeptidase inhibitor 1)
- ITGB1 (integrin subunit beta 1)
- HMGA1 (high mobility group AT-hook 1)
- DLG1 (discs large MAGUK scaffold protein 1)
- HSP90AA1 (heat shock protein 90 alpha family class A member 1)
- DHRS3 (dehydrogenase/reductase 3)
- CALM1 (calmodulin 1)
- OXR1 (oxidation resistance 1)
- ADAM12 (ADAM metallopeptidase domain 12)
- LOX (lysyl oxidase)
- ITPR2 (inositol 1,4,5-trisphosphate receptor type 2)
- RARB (retinoic acid receptor beta)
- SGIP1 (SH3GL interacting endocytic adaptor 1)
- LIMA1 (LIM domain and actin binding 1)
- LGALS3BP (galectin 3 binding protein)
- POTEF (POTE ankyrin domain family member F)
- PFN1 (profilin 1)
- ICAM1 (intercellular adhesion molecule 1)
- EGFR (epidermal growth factor receptor)
- MYADM (myeloid associated differentiation marker)
- ALCAM (activated leukocyte cell adhesion molecule)
- CAV1 (caveolin 1)
- ANTXR2 (ANTXR cell adhesion molecule 2)
- TPM1 (tropomyosin 1)
- ADAMTS12 (ADAM metallopeptidase with thrombospondin type 1 motif 12)
- BNC2 (basonuclin zinc finger protein 2)
- NAMPT (nicotinamide phosphoribosyltransferase)
- ANAPC5 (anaphase promoting complex subunit 5)
- NFKBIZ (NFKB inhibitor zeta)
- SRGN (serglycin)
- ITGA11 (integrin subunit alpha 11)
- HAS2 (hyaluronan synthase 2)
- P3H2 (prolyl 3-hydroxylase 2)
- SULF1 (sulfatase 1)
- PTGS2 (prostaglandin-endoperoxide synthase 2)
- EPHB1 (EPH receptor B1)
- ERLEC1 (endoplasmic reticulum lectin 1)
- PKM (pyruvate kinase M1/2)
- OSMR (oncostatin M receptor)
- THBS1 (thrombospondin 1)
- RIPK2 (receptor interacting serine/threonine kinase 2)
- MTSS1 (MTSS I-BAR domain containing 1)
- IL1RAP (interleukin 1 receptor accessory protein)
- RPS19 (ribosomal protein S19)
- RBFOX1 (RNA binding fox-1 homolog 1)
- TENM3 (teneurin transmembrane protein 3)
- TRIQK (triple QxxK/R motif containing)
- PTPN12 (protein tyrosine phosphatase non-receptor type 12)
- IGFBP5 (insulin like growth factor binding protein 5)
- NREP (neuronal regeneration related protein)
- CPNE3 (copine 3)
- IER2 (immediate early response 2)
- FOSB (FosB proto-oncogene, AP-1 transcription factor subunit)
- YBX1 (Y-box binding protein 1)
- TMEM178B (transmembrane protein 178B)
- HMGCS1 (3-hydroxy-3-methylglutaryl-CoA synthase 1)
- IGFBP7 (insulin like growth factor binding protein 7)
- MLF1 (myeloid leukemia factor 1)
- CFAP96 (cilia and flagella associated protein 96)
- SCARB2 (scavenger receptor class B member 2)
- PLAG1 (PLAG1 zinc finger)
- PLBD2 (phospholipase B domain containing 2)
- NT5E (5'-nucleotidase ecto)
- ITGAV (integrin subunit alpha V)

Set: Anethole trithione_HS-578T
Anethole trithione perturbation in HS-578T cell line (Tahoe Therapeutics)
